Gene set: TRIM24
Species: Homo sapiens
Database: Harmonizome dataset LINCS L1000 CMAP CRISPR Knockout Consensus Signatures
Description: tripartite motif containing 24. The protein encoded by this gene mediates transcriptional control by interaction with the activation function 2 (AF2) region of several nuclear receptors, including the estrogen, retinoic acid, and vitamin D3 receptors. The protein localizes to nuclear bodies and is thought to associate with chromatin and heterochromatin-associated factors. The protein is a member of the tripartite motif (TRIM) family. The TRIM motif includes three zinc-binding domains - a RING, a B-box type 1 and a B-box type 2 - and a coiled-coil region. Two alternatively spliced transcript variants encoding different isoforms have been described for this gene. [provided by RefSeq, Jul 2008] (NCBI Entrez Gene Database, 8805)
Link: https://ncbi.nlm.nih.gov/gene/8805
Set type: gene perturbation
Association: gene-gene associations by differential expression of gene A following perturbation of gene B
Measurement: gene expression by L1000 assay

Increased expression (250):
PCNA, TYMS, INHBA, MPO, KRT7, TMEM230, ATF3, CXCL8, BTG3, SCRG1, CXADR, PCLAF, DSTN, ELANE, CLC, UCHL1, AXL, TFPI2, TXNDC9, LIMCH1, TCIM, CEACAM1, IDH3B, PCK1, MKKS,
BTF3P11, MS4A3, DUSP5, AKAP12, AMIGO2, GREM1, GALNT14, BPI, PIP, DEFA4, SNRPB, CRISP3, SUPV3L1, BAMBI, CXCL5, PLCB4, TMX4, SNRPB2, CDS2, DKK1, DPP8, DEPTOR, RSL24D1, CYTL1, TM4SF4,
PCDH9, ADGRG6, PCOLCE2, NR4A2, HBD, TENT5A, CHGB, KCNN4, TOB1, GNAS, PRTN3, TNC, PANK2, SIK1, FNDC3B, PTBP2, SPOCK1, EGR1, SLC2A5, NOP56, INSM1, TCN1, THBS2, AKT3, SLC12A2,
TMEM158, CKS2, CEMIP, AKR1C2, GPM6A, CHAC1, RNASE3, PLN, MMP8, INSL4, SULF1, SOX9, AREG, ST18, CIAO3, EIF2S3, TGIF1, PLOD2, ZNF281, CEACAM8, CKS1B, BPGM, SLC38A1, SNAP25, IRS2,
SLC16A4, CRNKL1, PDE4B, GRIA2, CSRP3, MAFF, F3, HBEGF, GLA, PSMA2, CITED2, TPM2, MAP7, ASPH, AKR1C3, TBC1D1, DNAJB9, ISG20, GALNT12, TRAM1, FERMT1, ADM, DUSP2, ADAMTS5, PRG2,
DNAJC12, GNG11, SNRPG, S100P, VIM, PRNP, DDIT3, ATP1A2, TM4SF20, ATRN, FEZ1, EPX, GRB7, PMAIP1, FN1, EDN3, GMPS, BMERB1, CXCL10, LOXL2, NSFL1C, SLC14A1, CD200, COX7A1, UBE2L6,
JAG1, CPEB1, TEX10, BTG1, AKR1C1, PLCB1, CREM, ODC1, BMP2, TPRKB, RANBP9, ZNF532, LITAF, HEBP2, YWHAQ, LAMTOR3, IFT20, FGF1, GUSBP3, COX7B, CD44, ASS1, ADIRF, ALOX5AP, TRIB3,
CRIP2, YBX1, CPA3, ABCG2, CSNK2A1, NPR3, AZU1, JUP, MMP3, PIAS1, STAM, DDRGK1, CD38, SIRPA, UBE3C, TFRC, COMP, CRABP1, GFAP, ITM2A, COX7A2, TSPO, GCNT3, COL11A1, CENPU,
DNAJB4, CXCL11, SMAD3, NT5E, TASP1, ROBO1, ATF4, IL33R, SSX1, PRSS21, TESC, PDCD10, S100A9, RAB11A, CDC42, IGFBP6, HSPB7, PSMB7, CKAP4, TSPAN6, IVNS1ABP, PTPRD, CNIH4, SRGN, MSRA,
UAP1, SCGB2A2, KLHL24, EREG, RBBP4, GPATCH8, GABRE, ATG3, COMMD3, RRAGD, SEC23B, LTF, PSMD5, SLC38A2, RANBP1, WFDC1, NDUFV2, CEACAM6, SV2B, DCSTAMP, MME, MAP1LC3B, PDGFC, MGAM, GABARAPL1

Decreased expression (250):
DLK1, TMT1A, CXCL14, IGFBP2, CPVL, SELENOP, RNF167, CDH1, BST2, KCTD12, TMEM176B, PEG3, TBC1D9, ARID4A, GALNT6, CTSH, SIDT2, MAFB, RPIA, SRPX, GPC3, ACADVL, EEF1A2, ADD3, COL3A1,
CHST15, MYH10, CST3, KRT14, LYN, TSPYL5, SERPINA1, RNASE1, PCCA, STK10, TARBP1, LPCAT1, XPNPEP1, SCUBE2, LGALS2, OBSL1, CCL19, SLC25A11, TNNC1, DHCR24, CLIC3, LEF1, SULT1A1, RXRA, C7,
ALDH2, XIC, GCH1, VWF, FGL2, SIRT3, PACSIN2, ANKS1A, NID1, SYNE3, GSTM3, C2CD5, TM7SF2, MOAP1, WFDC2, QPRT, SERPINF1, LYZ, MFAP2, PIN1, PRR7, GLUL, AIF1, NUCB1, FGFR3,
TSPAN13, ATP1A1, NMU, TBC1D4, ADCY7, EPHX1, TYROBP, ENO2, ST6GALNAC2, NAV2, PPBP, IGFBP4, GSTP1, COL18A1, MSRB2, LGALS3BP, MBL2, CRISPLD2, MICAL1, SHTN1, RASGRP1, H2BC12, MSX1, ADH1C, MAZ,
AP2A2, HLA-DPA1, CMTM6, MYH3, PLXNC1, OGN, CDH3, SLC25A13, CD93, NKG7, ACP2, SNX10, NPC2, PRSS8, LUM, SERPINA3, CACNA2D2, APOA1, SORL1, BCAT2, HMGN3, CD36, MARCKSL1, ESRP2, AP1G2,
ADRA2A, TMEM176A, SERPINA5, CDS1, ARHGAP45, C1QA, CLEC7A, DICER1, GSTA1, ARHGDIB, DCPH1, POR, STC2, TUBB2A, TUBB2B, ARPC1B, FCGRT, CSF1R, IQGAP2, SC5D, PLXNA1, PEG10, AKR7A2, DNAJA3, HCK,
POLR2L, MYO1F, PLXNA2, CD81, PRKAR1A, KRAS, NUCKS1, CH25H, TYMP, ANXA9, TNFSF13, MATN2, ETS2, MDK, PLEKHA5, PTPRE, UCP2, MLEC, ESYT1, DENND2B, GAPDH, TJP2, EFHD2, F13A1, CERS6,
MAGED2, THBD, ELP1, ALDH3A2, EPB41L4B, OXA1L, SPATA20, SFXN3, AHR, PLCB3, GNAQ, RAP2A, PANK3, LDB2, GALNT11, IRAK1, NSG1, PRKAR2B, ITGB2, NAP1L4, SLC19A2, CHEK1, C2, CDC42EP3, BCKDK,
CNTN1, PPL, GPX3, CX3CR1, CAPNS1, DGKZ, RGL1, AQP3, DCPS, CTBP1, REEP1, TAGLN, PLBD1, PDZD2, NCKAP1L, SIGMAR1, AHNAK, BATF3, NSDHL, TBCD, ANPEP, SLC67A1, FKBP1B, VANGL1, LRRC47,
KRT5, SEL1L3, PTGER4, PRF1, CPB1, NINJ2, FGR, SGK1, ALB, TOP1, MINK1, ADCY3, ALDH3B2, APOA2, MARCKS, ZNF512B, CNDP2, EIF5A, NPTX2, TNNI2, P4HTM, CD302, TFPT, NECAB3, SERPINB6
